# CLNK

Organism: Homo sapiens
Source: Harmonizome dataset LINCS L1000 CMAP CRISPR Knockout Consensus Signatures
Set type: gene perturbation
Association: gene-gene associations by differential expression of gene A following perturbation of gene B
Measurement: gene expression by L1000 assay

cytokine-dependent hematopoietic cell linker. MIST is a member of the SLP76 family of adaptors (see LCP2, MIM 601603; BLNK, MIM 604515). MIST plays a role in the regulation of immunoreceptor signaling, including PLC-gamma (PLCG1; MIM 172420)-mediated B cell antigen receptor (BCR) signaling and FC-epsilon R1 (see FCER1A, MIM 147140)-mediated mast cell degranulation (Cao et al., 1999 [PubMed 10562326]; Goitsuka et al., 2000, 2001 [PubMed 10744659] [PubMed 11463797]).[supplied by OMIM, Mar 2008] (NCBI Entrez Gene Database, 116449)

Increased expression (250):
ESR1, MAP7, HOXC6, CLTB, THBS2, LOXL1, EEF1A2, SCGB2A1, CA2, BAX, GAS1, KLF6, STAT3, TWF2, RETREG1, MGLL, RAB11FIP1, PBX3, TFF1, PLPP2, DEFB1, L1CAM, MYBL2, THY1, BLNK,
TTC39A, CXCL12, FKBP5, PDGFRL, SPRED2, SELENOP, XPO7, ALDOA, CLEC11A, SCGB1D2, CA12, GAB2, GPR137B, SLC43A3, SCGB2A2, PXDN, PLIN3, ACTN4, ALCAM, MBOAT7, MUC5B, ZNF91, PDZK1, INSR, KRT23,
WASHC4, TSEN34, PDZK1IP1, MCOLN1, GAS6, ECPAS, RFTN1, TBC1D9, PODXL, MME, UCP2, IRX5, MFAP3L, LMNB2, SFRP4, TFAP2C, LRRFIP1, ALDH3B2, METRN, CTBP2, ST14, ENPP2, SCUBE2, PIM1, CARMIL1,
PTGER3, IFIT3, MVP, RUNX1, AURKB, EEIG1, JADE2, TCN1, BHLHE41, E2F2, CLIP2, RBM38, ATP6V0B, DSG1, BST2, POLR2I, FPGS, ANO10, QPRT, PTGES, IDH2, PAK1, KLF5, RIMBP2, MUC16,
LIMA1, CREB3L1, EIF4EBP1, LAMP5, ISG15, NEAT1, CALML5, MMP9, SDC2, ARHGEF10, PEBP1, IGFBP2, GREB1, LY6E, CAPG, CYB5R2, KRT8, ATP6V1D, KLK10, CGA, CD74, ANXA9, SPON2, LGALS4, HOXB6,
DDAH2, TNIP1, CDH1, NCOA3, FBXW7, NUP62, LRRC15, CYP27B1, ZNF185, DDX11, RUVBL1, U2AF1, IL6R, NLRP2, ALPP, EXOSC7, APLP1, SORBS3, SST, PPIF, SKIC2, SDC1, CLDN10, NUP93, MX1,
ALDOB, TRPM4, IFIT1, CPT1A, SPP1, ACTN1, OXTR, SLC39A6, FBP1, PCSK1N, MAT2A, CD9, GPNMB, BCAR3, COL10A1, ANKRD11, RHCG, DCAF10, PELI1, NAA15, CTDSPL, KLK7, JAK1, FBLN5, MALT1,
HIP1, VOPP1, TNFRSF10B, INA, CTSV, IL7R, SFRP1, MEIS1, BRD4, IFRD2, ISOC2, ATP1A1, AMDHD2, CALML3, ACP5, COPS7A, PLEKHJ1, ATP6V1B1, NAP1L4, TLCD3A, NAT1, ANXA6, FMO1, MFAP5, GRB14,
IMPA2, SCARB1, SIGLEC15, CDC20, TPM2, CIZ1, ADGRG1, RAB25, TNFAIP3, PF4, EPS8L1, CLDN3, PABPC3, GAL, ATP6V1H, BSPRY, MBL2, LIG1, HLA-DRB1, MAPKAPK2, TNKS, ENPP1, PPIE, DAG1, RET,
TWIST1, PLAU, CHD4, CFH, DOCK1, PTPN3, MRC2, LDLR, TCF3, OLFML2B, DSE, SEC14L1, THOC2, CALCA, DYNC1H1, ELK3, FZD2, SLC39A8, QPCT, MYH10, PSMC3, MBD1, IFITM1, EIF2S3, LORICRIN

Decreased expression (249):
TM4SF1, TSPAN7, LPAR6, CNN3, CEACAM6, RNASE1, GIMAP6, EFEMP1, CXCL13, S100A9, LMO3, RALB, FHL1, CD69, RPS4Y1, NRN1, S100P, MAOA, CAV1, PLS3, PCP4, ALOX5, ADIRF, CDC42EP3, XCL1,
RNPS1, RNF128, PRDX4, SPOCK1, S100A8, IL33, CLEC2B, FN1, MGP, VEGFA, TGM2, PEG10, GIMAP4, AKR1C3, COCH, CAV2, SAT1, MT1E, ENC1, C1QA, SCN3A, SSX1, GZMA, HPGDS, TPSAB1,
EPS8, APOBEC3G, FGF13, MXRA7, GNE, GPR65, HSD17B6, RHOB, HHEX, PTN, DCK, TMEM106B, PIR, LGR5, CXCL11, MNDA, PTGS2, RGS2, MTMR2, TGFBI, TMSB15A, ITM2A, EDEM3, STOM, ITGAE,
SSBP2, GNG11, ANXA1, ARL4A, ADGRF5, CROCCP2, ASNS, PAN2, IFNG, ALDH1A1, ZBTB10, CCL4, SNX10, ELOVL5, CNN1, ARPP19, CITED2, ACP3, CSTA, ATP1A2, PTGER4, SERPINB2, SCD, ID1, GLRX,
ADGRL4, NIPSNAP2, TMEM135, PKIG, C1QB, CTSH, SCD5, VSIG4, MRPL40, SDHAF3, ST18, ACOT9, CD38, KCNJ2, AGR2, SLC16A1, CFI, TSPAN6, FKBP11, FRZB, GALC, UBE2D1, CNTN1, AHR, FABP5,
RPS5, GYG1, TYMS, RBM7, GGT1, ZMIZ1, DNAJC15, DLEU1, CCL20, MAF, GNG10, OLFM4, CHRDL1, CD302, ATP8A1, ADARB1, NMB, COMT, CHI3L2, RARRES1, ANOS1, TLR4, PTHLH, PARM1, GOLT1B,
LGALS13, SLC15A2, FCER1G, EPCAM, SMURF2, DES, RANBP1, RIN2, STAB1, STAM, MFNG, SLC16A4, CCND2, SGCE, JCHAIN, STAG3L4, KCNAB1, COL4A5, CPE, BIN2, CTSC, CHKB, CCNB1IP1, SAMSN1, NDUFAF4,
TMEM35A, PFN2, ADAM22, IL18RAP, CD3D, WTAP, MS4A6A, CD320, PTPRN2, ADAM10, METTL5, SELE, GCLC, PLCB1, PLN, VAMP3, C1D, CD14, MMP7, PAQR3, TYROBP, FXYD1, NXT2, GPR18, PI3,
CHIC2, SYNM, EIF2S2, FBXO3, DCLK1, ANKMY2, CCDC59, GABRP, GNLY, TNFSF10, PTH2R, DYNLL1, ALDH3A2, ORM1, TPK1, S100A4, APOC2, IL2RB, PARP8, KLK2, ALDH6A1, MSR1, MID1, TEK, NMU,
TNF, ITGAM, QKI, PPP3CB, HIC2, FPR1, EFNB2, G3BP2, DYNC1I1, CSRP3, EPAS1, SERPINF1, IL13RA2, COL4A6, A2M, BAG2, MARCHF1, IFI44L, PLOD2, MS4A4A, BMI1, CYTL1, FAM171A1, HPSE

Link: https://ncbi.nlm.nih.gov/gene/116449
